Set: CPC013 VCAP 24H-BRD-K79779816-10.0
Species: Homo sapiens
Database: Enrichr library LINCS L1000 Chem Pert
Set type: genes differentially expressed after treatment with a drug or compound
Resource: https://clue.io/

Up-regulated or higher (70):
- AAGAB (alpha and gamma adaptin binding protein)
- ADGRB3 (adhesion G protein-coupled receptor B3)
- AOAH (acyloxyacyl hydrolase)
- AP3S2 (adaptor related protein complex 3 subunit sigma 2)
- APBA1 (amyloid beta precursor protein binding family A member 1)
- APOE (apolipoprotein E)
- ARHGAP25 (Rho GTPase activating protein 25)
- ARHGEF7 (Rho guanine nucleotide exchange factor 7)
- ARIH1 (ariadne RBR E3 ubiquitin protein ligase 1)
- ART3 (ADP-ribosyltransferase 3 (inactive))
- ASCL1 (achaete-scute family bHLH transcription factor 1)
- ATG12 (autophagy related 12)
- ATP5MG (ATP synthase membrane subunit g)
- BAIAP2 (BAR/IMD domain containing adaptor protein 2)
- BCAT1 (branched chain amino acid transaminase 1)
- BLNK (B cell linker)
- BLOC1S1 (biogenesis of lysosomal organelles complex 1 subunit 1)
- BMP10 (bone morphogenetic protein 10)
- C1orf35 (chromosome 1 open reading frame 35)
- C9 (complement C9)
- CAPRIN2 (caprin family member 2)
- CASKIN2 (CASK interacting protein 2)
- CASP6 (caspase 6)
- CD164 (CD164 molecule)
- CD55 (CD55 molecule (Cromer blood group))
- CD84 (CD84 molecule)
- CDC14A (cell division cycle 14A)
- CDH2 (cadherin 2)
- CDK1 (cyclin dependent kinase 1)
- CDK10 (cyclin dependent kinase 10)
- CEACAM1 (CEA cell adhesion molecule 1)
- CETN3 (centrin 3)
- CLDN15 (claudin 15)
- CLN3 (CLN3 lysosomal/endosomal transmembrane protein, battenin)
- CLPP (caseinolytic mitochondrial matrix peptidase proteolytic subunit)
- CNTN2 (contactin 2)
- CPN2 (carboxypeptidase N subunit 2)
- CRB1 (crumbs cell polarity complex component 1)
- CREBBP (CREB binding lysine acetyltransferase)
- CXCR1 (C-X-C motif chemokine receptor 1)
- CYB5B (cytochrome b5 type B)
- CYP2A7 (cytochrome P450 family 2 subfamily A member 7)
- CYP51A1 (cytochrome P450 family 51 subfamily A member 1)
- DDX19A (DEAD-box helicase 19A)
- DLK2 (delta like non-canonical Notch ligand 2)
- DNAAF2 (dynein axonemal assembly factor 2)
- DNAH3 (dynein axonemal heavy chain 3)
- DPY19L2P2 (DPY19L2 pseudogene 2)
- DTL (denticleless E3 ubiquitin protein ligase adapter)
- ECEL1 (endothelin converting enzyme like 1)
- EIF1 (eukaryotic translation initiation factor 1)
- EPOR (erythropoietin receptor)
- FMO3 (flavin containing dimethylaniline monoxygenase 3)
- GATA3 (GATA binding protein 3)
- GPATCH8 (G-patch domain containing 8)
- GREM2 (gremlin 2, DAN family BMP antagonist)
- GYS1 (glycogen synthase 1)
- HCG4B (HLA complex group 4B)
- HEMK1 (HemK methyltransferase 1, mitochondrial release factors N(5)-glutamine)
- IKBKB (inhibitor of nuclear factor kappa B kinase subunit beta)
- KYAT3 (kynurenine aminotransferase 3)
- LYRM1 (LYR motif containing 1)
- NRIP1 (nuclear receptor interacting protein 1)
- PRKACA (protein kinase cAMP-activated catalytic subunit alpha)
- RC3H2 (ring finger and CCCH-type domains 2)
- SCP2 (sterol carrier protein 2)
- SLC14A2 (solute carrier family 14 member 2)
- SLC25A46 (solute carrier family 25 member 46)
- ZNF862 (zinc finger protein 862)
- ZNF91 (zinc finger protein 91)

Down-regulated or lower (85):
- ACLY (ATP citrate lyase)
- ADAM17 (ADAM metallopeptidase domain 17)
- ALPL (alkaline phosphatase, biomineralization associated)
- ANK2 (ankyrin 2)
- APOBEC3G (apolipoprotein B mRNA editing enzyme catalytic subunit 3G)
- ATF1 (activating transcription factor 1)
- ATP8A2 (ATPase phospholipid transporting 8A2)
- BAG3 (BAG cochaperone 3)
- BICD2 (BICD cargo adaptor 2)
- BLTP1 (bridge-like lipid transfer protein family member 1)
- BNIP3 (BCL2 interacting protein 3)
- CAD (carbamoyl-phosphate synthetase 2, aspartate transcarbamylase, and dihydroorotase)
- CALU (calumenin)
- CGRRF1 (cell growth regulator with ring finger domain 1)
- CLOCK (clock circadian regulator)
- COCH (cochlin)
- COX7B (cytochrome c oxidase subunit 7B)
- CTRB2 (chymotrypsinogen B2)
- CTSS (cathepsin S)
- CUL9 (cullin 9)
- DLEC1 (DLEC1 cilia and flagella associated protein)
- DNAI2 (dynein axonemal intermediate chain 2)
- EZH2 (enhancer of zeste 2 polycomb repressive complex 2 subunit)
- FKBP1A (FKBP prolyl isomerase 1A)
- GM2A (ganglioside GM2 activator)
- H2BC8 (H2B clustered histone 8)
- HFE (homeostatic iron regulator)
- HSPG2 (heparan sulfate proteoglycan 2)
- HTR3A (5-hydroxytryptamine receptor 3A)
- ICA1 (islet cell autoantigen 1)
- ID3 (inhibitor of DNA binding 3)
- ID4 (inhibitor of DNA binding 4)
- IFNA14 (interferon alpha 14)
- IFNAR1 (interferon alpha and beta receptor subunit 1)
- IFRD1 (interferon related developmental regulator 1)
- IKBKE (inhibitor of nuclear factor kappa B kinase subunit epsilon)
- IL12A (interleukin 12A)
- IL15 (interleukin 15)
- IL1R1 (interleukin 1 receptor type 1)
- IMPDH1 (inosine monophosphate dehydrogenase 1)
- INPP5D (inositol polyphosphate-5-phosphatase D)
- IQCH (IQ motif containing H)
- IQSEC3 (IQ motif and Sec7 domain ArfGEF 3)
- ITGB5 (integrin subunit beta 5)
- KAT8 (lysine acetyltransferase 8)
- KDM4A (lysine demethylase 4A)
- KLK13 (kallikrein related peptidase 13)
- LGR4 (leucine rich repeat containing G protein-coupled receptor 4)
- MARF1 (meiosis regulator and mRNA stability factor 1)
- MFNG (MFNG O-fucosylpeptide 3-beta-N-acetylglucosaminyltransferase)
- MPP3 (MAGUK p55 scaffold protein 3)
- MYO10 (myosin X)
- NOX4 (NADPH oxidase 4)
- NPAS2 (neuronal PAS domain protein 2)
- NPHS1 (NPHS1 adhesion molecule, nephrin)
- NPM1 (nucleophosmin 1)
- NPM3 (nucleophosmin/nucleoplasmin 3)
- NR4A3 (nuclear receptor subfamily 4 group A member 3)
- NRP1 (neuropilin 1)
- PATJ (PATJ crumbs cell polarity complex component)
- PEA15 (proliferation and apoptosis adaptor protein 15)
- PLEKHH3 (pleckstrin homology, MyTH4 and FERM domain containing H3)
- POU3F2 (POU class 3 homeobox 2)
- PPID (peptidylprolyl isomerase D)
- PPP4C (protein phosphatase 4 catalytic subunit)
- PRAMEF11 (PRAME family member 11)
- PRDM5 (PR/SET domain 5)
- PRR14 (proline rich 14)
- PTPN2 (protein tyrosine phosphatase non-receptor type 2)
- PYY (peptide YY)
- SYTL2 (synaptotagmin like 2)
- TAF6 (TATA-box binding protein associated factor 6)
- TAFAZZIN (tafazzin, phospholipid-lysophospholipid transacylase)
- TBC1D1 (TBC1 domain family member 1)
- TBX10 (T-box transcription factor 10)
- TCTN1 (tectonic family member 1)
- TEAD3 (TEA domain transcription factor 3)
- TGFBR2 (transforming growth factor beta receptor 2)
- TGM2 (transglutaminase 2)
- TLR5 (toll like receptor 5)
- TPSB2 (tryptase beta 2)
- ZFAND5 (zinc finger AN1-type containing 5)
- ZNF395 (zinc finger protein 395)
- ZNF79 (zinc finger protein 79)
- ZWINT (ZW10 interacting kinetochore protein)
